Organism: Mus musculus
Source: Enrichr library SysMyo Muscle Gene Sets
Set type: genes differentially expressed in disease samples or models against controls
Resource: http://sys-myo.rhcloud.com/

Up-regulated or higher (129):
- Gpatch8 (G patch domain containing 8)
- Ube4a (ubiquitination factor E4A)
- Slc7a6 (solute carrier family 7 (cationic amino acid transporter, y+ system), member 6)
- Tcta (T cell leukemia translocation altered gene)
- Pik3ip1 (phosphoinositide-3-kinase interacting protein 1)
- Dnpep (aspartyl aminopeptidase)
- Eif2b1 (eukaryotic translation initiation factor 2B, subunit alpha)
- Ipo13 (importin 13)
- 4833418N02Rik (RIKEN cDNA 4833418N02 gene)
- Odf2 (outer dense fiber of sperm tails 2)
- Slc66a1 (solute carrier family 66 member 1)
- Slc25a28 (solute carrier family 25, member 28)
- Emc3 (ER membrane protein complex subunit 3)
- Cul4b (cullin 4B)
- 1500015A07Rik (RIKEN cDNA 1500015A07 gene)
- Gucd1 (guanylyl cyclase domain containing 1)
- Ercc3 (excision repair cross-complementing rodent repair deficiency, complementation group 3)
- Hgs (HGF-regulated tyrosine kinase substrate)
- Supt5 (suppressor of Ty 5, DSIF elongation factor subunit)
- Txnrd3 (thioredoxin reductase 3)
- Manbal (mannosidase, beta A, lysosomal-like)
- Xtbd1 (XRN2 binding domain containing 1)
- Washc2 (WASH complex subunit 2)
- Trub2 (TruB pseudouridine (psi) synthase family member 2)
- Prkcq (protein kinase C, theta)
- Vamp8 (vesicle-associated membrane protein 8)
- Atp1a2 (ATPase, Na+/K+ transporting, alpha 2 polypeptide)
- Rorc (RAR-related orphan receptor gamma)
- Vps11 (VPS11, CORVET/HOPS core subunit)
- Cfap36 (cilia and flagella associated protein 36)
- Avpi1 (arginine vasopressin-induced 1)
- Sh3rf2 (SH3 domain containing ring finger 2)
- Tef (thyrotroph embryonic factor)
- Metap2 (methionine aminopeptidase 2)
- Ddx46 (DEAD box helicase 46)
- Alyref (Aly/REF export factor)
- Iars2 (isoleucine-tRNA synthetase 2, mitochondrial)
- Arnt (aryl hydrocarbon receptor nuclear translocator)
- Psmc4 (proteasome (prosome, macropain) 26S subunit, ATPase, 4)
- Dera (deoxyribose-phosphate aldolase)
- Abca5 (ATP-binding cassette, sub-family A member 5)
- Cyp2d22 (cytochrome P450, family 2, subfamily d, polypeptide 22)
- Galnt15 (polypeptide N-acetylgalactosaminyltransferase 15)
- Vps33a (VPS33A CORVET/HOPS core subunit)
- Apod (apolipoprotein D)
- Zranb1 (zinc finger, RAN-binding domain containing 1)
- Syf2 (SYF2 homolog, RNA splicing factor (S. cerevisiae))
- Rps6ka5 (ribosomal protein S6 kinase A5)
- Zfas1 (zinc finger, NFX1-type containing 1, antisense RNA 1)
- Psmf1 (proteasome (prosome, macropain) inhibitor subunit 1)
- Atosa (atos homolog A)
- Med16 (mediator complex subunit 16)
- Tgfbr3 (transforming growth factor, beta receptor III)
- 2610306M01Rik (RIKEN cDNA 2610306M01 gene)
- Pla2g4e (phospholipase A2, group IVE)
- RP23-281H4.12
- Cirbp (cold inducible RNA binding protein)
- 2310068J16Rik (RIKEN cDNA 2310068J16 gene)
- Dazap2 (DAZ associated protein 2)
- Sf3b2 (splicing factor 3b, subunit 2)
- Ctf1 (cardiotrophin 1)
- Trp63 (transformation related protein 63)
- Ldb2 (LIM domain binding 2)
- Chd1l (chromodomain helicase DNA binding protein 1-like)
- 2310015A10Rik (RIKEN cDNA 2310015A10 gene)
- Crbn (cereblon)
- Chrna1 (cholinergic receptor nicotinic alpha 1 subunit)
- Fbxo32 (F-box protein 32)
- Inmt (indolethylamine N-methyltransferase)
- Ino80c (INO80 complex subunit C)
- Mc5r (melanocortin 5 receptor)
- Tulp4 (TUB like protein 4)
- Dgkz (diacylglycerol kinase zeta)
- 2810001G20Rik (RIKEN cDNA 2810001G20 gene)
- Carns1 (carnosine synthase 1)
- Ypel3 (yippee like 3)
- Msrb1 (methionine sulfoxide reductase B1)
- Sin3b (transcriptional regulator, SIN3B (yeast))
- Fmo2 (flavin containing monooxygenase 2)
- Ccndbp1 (cyclin D-type binding-protein 1)
- Cnnm3 (cyclin M3)
- Emb (embigin)
- Cry2 (cryptochrome circadian regulator 2)
- Slc15a4 (solute carrier family 15, member 4)
- Pnkp (polynucleotide kinase 3'- phosphatase)
- Rin2 (Ras and Rab interactor 2)
- Acsl6 (acyl-CoA synthetase long-chain family member 6)
- Hip1r (huntingtin interacting protein 1 related)
- Pnpo (pyridoxine 5'-phosphate oxidase)
- 5031425E22Rik (RIKEN cDNA 5031425E22 gene)
- Tcea2 (transcription elongation factor A (SII), 2)
- Psmb4 (proteasome (prosome, macropain) subunit, beta type 4)
- Ccnyl1 (cyclin Y-like 1)
- Gstt2 (glutathione S-transferase, theta 2)
- Zbtb11os1 (zinc finger and BTB domain containing 11, opposite strand 1)
- Mocs2 (molybdenum cofactor synthesis 2)
- Gypc (glycophorin C)
- Ctsl (cathepsin L)
- Rnf181 (ring finger protein 181)
- Nt5c3 (5'-nucleotidase, cytosolic III)
- Nt5dc1 (5'-nucleotidase domain containing 1)
- Ypel5 (yippee like 5)
- Iffo1 (intermediate filament family orphan 1)
- Dnajc7 (DnaJ heat shock protein family (Hsp40) member C7)
- BC005537 (cDNA sequence BC005537)
- Pole (polymerase (DNA directed), epsilon)
- N4bp2l1 (NEDD4 binding protein 2-like 1)
- Arih2 (ariadne RBR E3 ubiquitin protein ligase 2)
- Ngly1 (N-glycanase 1)
- Tubgcp2 (tubulin, gamma complex component 2)
- Vldlr (very low density lipoprotein receptor)
- Inpp5k (inositol polyphosphate 5-phosphatase K)
- Serinc3 (serine incorporator 3)
- Bbs4 (Bardet-Biedl syndrome 4)
- Nploc4 (NPL4 homolog, ubiquitin recognition factor)
- Nrbp2 (nuclear receptor binding protein 2)
- Pttg1ip (pituitary tumor-transforming 1 interacting protein)
- Usp5 (ubiquitin specific peptidase 5 (isopeptidase T))
- Cog6 (component of oligomeric golgi complex 6)
- Sqstm1 (sequestosome 1)
- Cnst (consortin, connexin sorting protein)
- Nbr1 (NBR1, autophagy cargo receptor)
- Pdp1 (pyruvate dehydrogenase phosphatase catalytic subunit 1)
- Slit3 (slit guidance ligand 3)
- Atcayos (ataxia, cerebellar, Cayman type, opposite strand)
- Xpa (xeroderma pigmentosum, complementation group A)
- Eif3b (eukaryotic translation initiation factor 3, subunit B)
- Tmem37 (transmembrane protein 37)
- Wdr62 (WD repeat domain 62)

Gene list: MGS1205 Murine age8wk gastroc casting immobilized d2 v contralateral control GSE25908
Study: GSE25908
